# Elevated Nsd3 Methylation Squamous GSE149272 1

Organism: Mus musculus
Source: Enrichr library RNAseq Automatic GEO Signatures Mouse
Set type: genes differentially expressed between conditions of a GEO RNA-seq study

Up-regulated or higher (250):
N4bp2 Dock8 Ccdc158 Zkscan7 Ces1d Chd6 Xcr1 Scml4 Slc9a7 Plch1 Lfng Sftpd Rassf2 Iglc2 Syndig1 Cyp21a2-ps Kmt2a Ctdsp2-ps Pgcka1 Yipf6 Mmp15 Cp Igkv3-7 Myo5c Tff2
Slc16a11 Igkv8-24 Ndufa12-ps Tnik Ccno Rcbtb1 Mob3b Wfdc2 Akna Gm9847 Bicd1 Grk3 Gm6645 Tdg-ps2 Wdfy4 Cdc20b Cradd Slc39a4 Thsd7a 2210409E12Rik Amd2 Vav2 Slc10a5 Cacna1e Gpr88
Syn2 Pde1c Nkx6-2 Cpa3 C77370 Nalcn Muc5ac Chil5 Gdpd3 Igkv8-16 Arhgap4 F5 Ripor2 Pde11a Rsbn1l Pgm2l1 Ephx4 Tacr1 Tmed8 Ccn3 Greb1l Gcsam Cyp2g1 Hdc Cadps2
Add3 Hpn Dock10 Ltk Tut4 Tbc1d8 Mdm4 Stk10 Magee2 Elapor1 Rnf186 Cntnap2 Mansc1 Ptpn18 Clec2d Erich3 Umod Tent5c Gfap Pla2g2c Ccdc69 Arhgap45 Adora1 Pparg Gpr82
Tasor Cftr Atp6v1b1 Htr1b Ern2 Rbl2 Heatr9 Akap12 Pygb Fam120c Catsperd Ndp GM28046 Deup1 Ttc6 Klhdc7a Ighv1-64 Dtx1 Igkv6-32 Cttnbp2 Lrba Nsmaf Ppp2r2c Dagla Asxl3
Srd5a2 Ago1 Ighv9-3 Muc3a Alox12 Rbpj-ps3 Cldn3 Bach2 Ddx43 Tnfrsf13b Mdk Syt9 Fcer2a Mcidas Prkaa2 Cdc50b Nfia Gpd1l Dpp4 Krt18 Fgf16 Rragb P2rx2 Gimap8 Slc25a35
Mgst1 Sfmbt1 Abca3 Hnf1b Tdg-ps Cyp2r1 Vps13c Naprt Colq Bcl2l14 Sft2d1rt B3galnt1 Pde3b Limd2 Pon3 Pdlim3 Ms4a2 Gm8226 Herc2 C4b Abca17 Gm3468 Fut8 Hepacam2 Fut2
Nfasc Sult1b1 Igkv5-45 Ubr1 Crym Gimap3 Tspan32 Plscr2 Pou2af2 Ighm Erbb4 Herc1 Ccdc88c Ighd Plcb4 Syt14 Cacna1b Atp2a3 Polr3h Blk Dcaf12l1 Txk Klhl14 Scg3 Arhgef38
Gm19065 Tex15 Acss1 Vil1 Tpsb2 Gimap4 Etv1 Vill Prom1 Bhlha15 Tbc1d4 Scgb3a1 Bbx Rhox8 Zbtb37 Gdpd2 Vps13b Mecp2 Gpm6a Atrx Sytl4 Mamld1 Foxn4 Ric3 Ppargc1a
Gstm4 Ces1e Mybpc2 Btla Tro Gm2237 Gmnc Gad2 B3gnt5 Clstn3 Map7d3 Add2 Inpp4b Cytip Scai Ppp1r1b Pkp2 Tdo2 Nat8f2 Cdh20 Rassf4 Gpd1 BC051142 Igkv2-137 Gm3636

Down-regulated or lower (250):
Cdsn, Rps3, Rpl28-ps1, Gm14760, Gm10275, Rps15, Cars1, Hmx2, Eef1g, Pnma6e, Amhr2, Rps28, Tnfrsf23, Mt1, Hjurp, Rpl24, Rpl27a, Sp6, Eef1b2, Ndufa12, Eps8l2, Kctd11, Eef1d, Calb2, Idi2,
Rpl8, Dusp7, B4galnt3, Nans, Polr2d, Slc39a2, Asns, Rps2, Vcl, Sprr2i, Lce3b, Lgalsl, Myl12a, Gm9892, Map2k3, Cbln1, Fhl3, Zfp46, Ndel1, Hoxd8, Anxa2, Gmppa, Psmd8, 3110053B16Rik, Rpl27-ps3,
Npm3, Gapdh, Sprr2k, Sfmbt2, Impdh2, Gm15502, Rpl22l1, Ube2s, Eif4a1, Ccdc106, Lratd1, Cpa4, Abcg4, Tuba1c, Hoxa10, Sem1, Stab2, Apba3, Gm18190, Vsig10l, Rack1, Plec, Etv4, Tmem95, Cldn17,
Polr1d, Mab21l4, Sprr2e, Nop56, Timcc, Tubb2a, Errfi1, Map4k4, Lxn, Elob, Pmvk, Rnps1, Rps19, Rpl10a-ps1, Rps26, Hcfc1r1, Gm20056, Rpl10a, Mrto4, Rpl35rt, Lce3c, Nkpd1, Dbil5, Prelid1, Fdft1,
Nsd3, Plk2, Ppp1r15a, Rpl13, Hoxa1, Rpl15-ps3, Egln1, Tlcd3a, Pthlh, Gtf2f1, Tubb6, Rpl26, Fam114a2, Polh, Gpi1, Nhp2, Gm9790, Ocm, Sfr1, Actn4, 2200002D01Rik, Lce3d, Endou, Gm10163, Gsdma,
Pirb, Grhpr, Sbsn, Tmem43, Fth1, Ifi204, Rpl31, Glo1, Atg9b, Rps17, Fam50a, Fam162a, Gsta1, Sox15, Pgls, Rpl30, H1f5, Nvl, Rpl18a, Eif3j1, Uaca, Foxd1, Yars1, Eno1, Gm16470,
Gm8730, Sprr2b, Gemin4, Gm13285, Pcdhgb1, Tbx15, Hspb1, S100a10, Chac1, Ccdc59, Slc39a6, Rps16-ps2, Rcor2, Gm15427, Spats2, Hoxc13, Trub2, Gm8349, Pcyt2, Gadd45b, Rnf224, Eif3f, Tiparp, Rpl34, Dmkn,
Msmo1, Lpin3, Rpl18, Slc35e4, Cdkn1a, Rps8, Rpl9, Rpl14, Rpl32, Fdps, Fos, Gja1, Rab24, Eif4ebp1, Gm12286, Uqcc2, Dennd2c, Polr1g, Frmpd1, Strc, Nkiras2, Cops4, Tshz3, Ankrd37, Lss,
Cst6, Rps18, Dusp1, Fgfbp1, Srd5a1, Nme2, Dsg4, Rtkn, Sh2d5, Rps14, Dhrs1, Pcdha12, Nipal4, Shf, Rpl28, Phf10, Rpl37, Aprt, Ahcyl, Rpl23, Card14, Hoxc6, Hoxd11, Esd, Ccl21d,
Prss22, Kdm4b, Gls2, Dcaf4, Cdk2ap1, Klk14, Tdg, Sprr2j-ps, Gm12397, Eif3k, Rpl10a-ps2, Rnf122, Rnf152, Dynlrb1, Ripor3, Gm12033, Rpl3, Acat2, Elavl2, Hyal1, Hmox1, Zswim4, Fam220a, Rnf126, Rpl6

Study: GSE149272
